ajmaline-1749
Homo sapiens, Harmonizome dataset CMAP Signatures of Differentially Expressed Genes for Small Molecules

Set type: small molecule perturbation
Association: gene-small molecule associations by differential expression of gene following small molecule perturbation
Measurement: gene expression by microarray

Increased expression (97):
- ADORA1 (adenosine A1 receptor)
- ADRA2B (adrenoceptor alpha 2B)
- AGRN (agrin)
- ALDH1L1 (aldehyde dehydrogenase 1 family member L1)
- ALX3 (ALX homeobox 3)
- ATP8B2 (ATPase phospholipid transporting 8B2)
- BIRC7 (baculoviral IAP repeat containing 7)
- BMP2K (BMP2 inducible kinase)
- C22orf31 (chromosome 22 open reading frame 31)
- CABYR (calcium binding tyrosine phosphorylation regulated)
- CACFD1 (calcium channel flower domain containing 1)
- CACNA1A (calcium voltage-gated channel subunit alpha1 A)
- CCS (copper chaperone for superoxide dismutase)
- CDH6 (cadherin 6)
- CENPO (centromere protein O)
- CHN2 (chimerin 2)
- CHRNA2 (cholinergic receptor nicotinic alpha 2 subunit)
- CNTFR (ciliary neurotrophic factor receptor)
- COMT (catechol-O-methyltransferase)
- CPTP (ceramide-1-phosphate transfer protein)
- CRTC1 (CREB regulated transcription coactivator 1)
- CRYBG2 (crystallin beta-gamma domain containing 2)
- CRYM (crystallin mu)
- DGCR8 (DGCR8 microprocessor complex subunit)
- DIO2 (iodothyronine deiodinase 2)
- DNAH7 (dynein axonemal heavy chain 7)
- DNAJC4 (DnaJ heat shock protein family (Hsp40) member C4)
- DUSP26 (dual specificity phosphatase 26)
- EFNB3 (ephrin B3)
- EFR3B (EFR3 homolog B)
- ELN (elastin)
- ERN2 (endoplasmic reticulum to nucleus signaling 2)
- EXD3 (exonuclease 3'-5' domain containing 3)
- FCGRT (Fc gamma receptor and transporter)
- FGFR1 (fibroblast growth factor receptor 1)
- FMNL1 (formin like 1)
- GADD45B (growth arrest and DNA damage inducible beta)
- GIT1 (GIT ArfGAP 1)
- GNAO1 (G protein subunit alpha o1)
- GNL1 (G protein nucleolar 1)
- GPX3 (glutathione peroxidase 3)
- H6PD (hexose-6-phosphate dehydrogenase/glucose 1-dehydrogenase)
- HAND1 (heart and neural crest derivatives expressed 1)
- KCNF1 (potassium voltage-gated channel modifier subfamily F member 1)
- KIF25 (kinesin family member 25)
- KIR2DL5A (killer cell immunoglobulin like receptor, two Ig domains and long cytoplasmic tail 5A)
- KRT17 (keratin 17)
- LAMA2 (laminin subunit alpha 2)
- LILRB3 (leukocyte immunoglobulin like receptor B3)
- LIMS2 (LIM zinc finger domain containing 2)
- LINC00312 (long independently transcribed non-coding RNA 312)
- LLGL2 (LLGL scribble cell polarity complex component 2)
- MAB21L4 (mab-21 like 4)
- MED27 (mediator complex subunit 27)
- MMP25 (matrix metallopeptidase 25)
- MOB3B (MOB kinase activator 3B)
- MRC2 (mannose receptor C-type 2)
- MUC5AC (mucin 5AC, oligomeric mucus/gel-forming)
- MXRA8 (matrix remodeling associated 8)
- MYF6 (myogenic factor 6)
- NUP214 (nucleoporin 214)
- OR2H2 (olfactory receptor family 2 subfamily H member 2)
- PADI1 (peptidyl arginine deiminase 1)
- PAFAH1B3 (platelet activating factor acetylhydrolase 1b catalytic subunit 3)
- PAQR6 (progestin and adipoQ receptor family member 6)
- PBX2 (PBX homeobox 2)
- PELP1 (proline, glutamate and leucine rich protein 1)
- PHF3 (PHD finger protein 3)
- PKD2L1 (polycystin 2 like 1, transient receptor potential cation channel)
- PLCG1 (phospholipase C gamma 1)
- PLK3 (polo like kinase 3)
- POLH (DNA polymerase eta)
- PPARA (peroxisome proliferator activated receptor alpha)
- PRB1 (proline rich protein BstNI subfamily 1)
- PRB3 (proline rich protein BstNI subfamily 3)
- PRODH2 (proline dehydrogenase 2)
- PSEN2 (presenilin 2)
- PTGES (prostaglandin E synthase)
- PTN (pleiotrophin)
- RAB40B (RAB40B, member RAS oncogene family)
- RNF39 (ring finger protein 39)
- RXRA (retinoid X receptor alpha)
- SAMD14 (sterile alpha motif domain containing 14)
- SCN5A (sodium voltage-gated channel alpha subunit 5)
- SIGLEC7 (sialic acid binding Ig like lectin 7)
- SLC12A4 (solute carrier family 12 member 4)
- SLC39A2 (solute carrier family 39 member 2)
- SLC6A11 (solute carrier family 6 member 11)
- SLC7A9 (solute carrier family 7 member 9)
- SPDEF (SAM pointed domain containing ETS transcription factor)
- SPTB (spectrin beta, erythrocytic)
- TMCC2 (transmembrane and coiled-coil domain family 2)
- TMSB4Y (thymosin beta 4 Y-linked)
- TMT1A (thiol methyltransferase 1A)
- TNFRSF10C (TNF receptor superfamily member 10c)
- TUT1 (terminal uridylyl transferase 1, U6 snRNA-specific)
- WIZ (WIZ zinc finger)

Decreased expression (100):
ABCC4, AIM2, AKT1, ARL4A, ARRB2, ASTE1, AVEN, AZU1, BST1, BYSL, CACNA2D3, CBL, CCL20, CD9, CDC45, CDCA8, CFAP20, CFL1, CLCN6, CLEC16A, COMMD9, CORO7, DBF4B, DPF2, DPP3,
EMC9, EXOC3, FBXW4, FZD2, GCNT1, GDE1, GLOD4, GOLGA3, GPS2, H1-10, IPO4, ITPA, KEAP1, KIZ, LGALS9, LRRK1, MAGOHB, MCCC1, MRPS34, MTG1, MYO9A, NAA16, NADSYN1, NAGK, NDST2,
NFE2, NLRX1, NOP14, NSUN5P1, NVL, OGDH, OR7E156P, ORC1, OVGP1, PAGR1, PAK1IP1, PCTP, PHKG2, PIGN, PIK3R2, PIN1, PLK1, POP7, PPP4C, PTPRCAP, RAB4B, RABEPK, RASSF1, RBM10, RBM14,
RNF123, RNF167, S100PBP, SAC3D1, SLC25A28, SLC9A8, SNX6, STRA13, STX4, STYXL1, TAF12, TARS2, TGFBRAP1, TMEM106C, TNKS2, TTC31, TUFM, UROS, USP5, VPS28, WDR6, YIPF1, ZBTB48, ZC3H3, ZDHHC24
